Gene set: LJP005 SKBR3 3H-neratinib-0.12
Species: Homo sapiens
Database: Enrichr library LINCS L1000 Chem Pert
Set type: genes differentially expressed after treatment with a drug or compound
Resource: https://clue.io/

Up-regulated or higher (40):
ADGRL2, AKR1B10, ARHGAP29, BHLHE40, CA12, CD44, CES1, CLMN, CLU, CTH, DCLK1, DDIT4, EMX2, ENPP2, FBXL12, FOXO1, GLUL, GRB7, GREB1, IGFBP2, KYNU, LOC100505650, MT1G, MT1H, MT1X,
MT2A, NR2F6, OPN3, PEG10, RETREG1, SAT1, SCNN1A, SERPINA1, SERPINI1, SPP1, SQOR, SST, SYNGR3, TSC22D3, ZIC1

Down-regulated or lower (30):
ARL4C BZW2 CCNE2 CDC25A CKLF DAB2 DDX3Y DSP EFEMP1 FERMT1 FHL1 GALNT6 HMGCS2 IGKC IGL ITGBL1 JADE2 ME1 NKX3-1 PLEK2 RUNX1 SERPINB5 SFN SPINK1 SYNM
THBS2 TPBG TSPAN13 TXNDC9 YTHDF1
